Organism: Homo sapiens
Source: Enrichr library LINCS L1000 Chem Pert
Set type: genes differentially expressed after treatment with a drug or compound
Resource: https://clue.io/

Up-regulated or higher (94):
FBN1, INF2, APOBEC3A, TRIM13, BTBD2, EHD2, IFNA2, CARHSP1, COPZ2, RNF34, CPNE6, REEP4, PATZ1, RAP1GAP, FBXL12, AURKA, BIRC5, ITGA5, GNAT1, GH1, BCAP29, SMNDC1, NPEPL1, ARFRP1, CYTH1,
PLXNA1, CYP1A2, TJP1, APOC4, GNRHR, EDA, ADRB1, RNH1, BRCA2, ATXN10, EPS15, ATP6V0A2, KIF1B, APBA1, LGI1, CEP85, ADA, BCL6, CBLB, DYNLL1, RREB1, ATP6V1E1, PRDX1, AGO2, DDX6,
CREBBP, NRSN2, EIF1AX, CLSTN3, NRTN, RAB27A, NEDD4L, DGCR6L, ARFIP1, INVS, CHKA, NOL3, CD6, ESR1, CEP83, EHD1, NPHP4, SOX11, RIGI, DNAJA2, ARID5B, H2AX, ANK2, HTR3A, BUB1,
ADRA2A, CCNF, HNF4A, DRD1, IL16, ITGA6, BBS9, NTRK2, ING1, ATP7A, WIPF2, ASGR2, ATP2B1, PCM1, AKAP8, IKBKB, IFT81, PHKB, RASGRF1

Down-regulated or lower (122):
ANKRD2, ITPR1, SUB1, ADCY2, PTPN21, KHK, KLHL26, AHSA1, COCH, ITGB3BP, KIF22, ANKRD27, CRYGA, APLNR, NRG1, CIZ1, PRRC2C, COPS7B, CDC14B, COX7C, CHRNA4, RELB, NALF2, CDC16, SLC37A4,
PIGB, CALU, CDKN2D, ENPP1, NPR1, IGHM, CPA2, ANKRD12, CEP76, ATP2B3, COPS8, ADAMTS7, TRAM2, HNRNPH2, YME1L1, H2BC8, CA14, CD36, CD163, AHSG, KRT31, ITGA4, NEU2, SNTB2, ARHGAP26,
SMC1A, BICD1, GPATCH3, ERLIN1, CYLD, HDC, TCP11L1, BCLAF1, GUF1, ATP6V0A1, CPNE6, PGRMC1, CCDC30, TFAP2A, CRYGB, MVB12B, OSBPL3, DTX2, CARMIL1, TCERG1, FUT1, NR0B2, NR3C1, TCP10L, PAH,
KRT19P2, ADCK2, CDHR1, IPO7, TMEM97, TJAP1, PDE4A, PRPF18, CACYBP, GAPDH, DPT, EPHX2, ABCA5, SEC63, DIRAS3, PXN, TRAPPC6A, INTS9, BTN2A2, COLGALT2, XPNPEP2, BBS7, MAP2K3, XBP1, MARS1,
CMAS, AGL, NENF, ADSS2, BTNL3, MPP3, HAVCR1, CLPTM1, ABCA6, AMACR, GRM1, CREBL2, NR0B1, UCP3, LHX2, F3, DTNA, CRYGC, CEBPB, NTRK2, INHBA, RGS9

Gene list: CPC002 HCC515 24H-betamethasone-10.0
